# RBSN

Organism: Homo sapiens
Source: CM4AI KOLF21J CRISPRi Gene Perturbation Atlas, Harmonizome

Up-regulated genes (372):
A2ML1, AADACL3, ABCA10, ABCB9, ABITRAM, ABLIM2, ACE, ACHE, ACTR3C, ADAMTS1, AKAP14, AKR1C2, AKR1D1, ALAD, ALDH1A2, ALKAL1, ALX3, AMN, AMZ1, ANKFN1, ANKRD44, APOBEC4, APOL6, ARHGAP15, ARHGAP30,
ASAP2, ASB6, ASCL5, ATAD3C, ATG4A, ATP10B, ATP2A1, ATP6V0D1, AZU1, BCDIN3D, BEST2, BMPR2, BSND, BTC, BTN3A2, C11orf98, C15orf61, C19orf38, C1orf56, C1orf74, C1QL2, C2CD4B, C3orf70, C4orf46, C6orf52,
C6orf58, C8orf74, C9orf43, CA10, CABP4, CADM2, CAMTA2, CBS, CBX8, CCDC14, CCDC7, CCDC88B, CCL5, CCN3, CD40, CD72, CDADC1, CDH6, CER1, CFAP221, CHLSN, CHST2, CHST4, CIB4, CIMIP2B,
CLEC19A, CLPSL1, CMPK2, CMTM4, CMYA5, CNTD1, COL11A2, COL22A1, COPS8, CRYBA4, CTSK, CXCR4, CYP2J2, DAAM1, DCAF4L1, DCPH1, DDIT3, DDR2, DENND2D, DERL3, DES, DGCR8, DHFR2, DHX40, DLEC1,
DLG1, DNAH5, DNAI2, DNAJC28, DUOX2, DUSP13B, DUSP19, EBF2, EEF1A1, EGFL6, ELK1, EME2, EML6, EPAS1, EPHB1, EPSTI1, ERAP1, ERCC4, ERGIC2, ERICH5, ESAM, ESR1, ESYT3, FABP4, FAM43B,
FANCD2OS, FBLN7, FBXL22, FBXL6, FBXO6, FGF20, FGFRL1, FNDC5, FOXO4, FOXO6, FRZB, FUT4, GABPA, GALM, GAPDHS, GDAP1L1, GIPR, GJD3, GLIPR1L1, GLO1, GLT6D1, GLYATL1B, GPER1, GPR139, GPRASP1,
GREM1, GYPE, GYS2, GZMM, H2AC15, H3C1, H4C1, HBQ1, HDAC10, HDAC9, HIF1A, HLA-DOB, HMX2, HTATIP2, HYCC1, ICAM3, IDH3B, IFI30, IFIT1, IFITM10, IFT20, IKZF4, IL17C, IL1R2, IL1RAPL2,
IL21, IL6R, IMMP2L, INO80, IZUMO1, JADE2, JAG2, KCNAB3, KCNH6, KCNJ13, KCNQ3, KCP, KCTD16, KCTD21, KHK, KHNYN, KIRREL2, KIZ, KLF5, KLF7, KLF9, KLK14, KRT18, LACC1, LDLR,
LGR5, LINGO3, LONRF2, LPXN, LRP2, LRRC43, LRRN3, MAGEH1, MAN2A2, MAP3K5, MARCOL, MATN4, MEGF6, MFF, MFNG, MGAT4C, MINDY4B, MMAA, MMP25, MNMIP1, MROH6, MRPS2, MRTFB, MTCL1, MTNR1A,
MUC13, MUSK, MYBPC1, MYO7A, MYOM1, MYT1L, NAGPA, NAP1L5, NELL2, NICN1, NIPAL1, NIPSNAP3B, NKPD1, NKX3-1, NLRC5, NLRP10, NPSR1, NRBP2, NRTN, NT5C2, NTSR1, NUDT19, NUP85, NXPH4, ODAD4,
ODC1, OMD, OPN5, OR2H2, OVOL1, OXT, P3H3, PAQR4, PCDH10, PCDHAC1, PDE7A, PDGFB, PGRMC1, PHF24, PHKG1, PIGN, PIN1, PKD1L3, PLA2G4D, PLAT, PLPP1, PNPLA5, POF1B, POGZ, PON3,
POU2AF2, PPP1R3E, PPP2R5C, PRH2, PRPH, PSAP, PSMB4, RAB36, RAD51AP1, RANBP3L, RARB, RB1, RBM20, RBP4, RBPJL, RDX, REEP1, RELCH, RERG, RGPD1, RGPD3, RGS7BP, RHPN1, RPL17, RRH,
RSPO1, RUBCN, SAMD13, SAP25, SCRIB, SEPTIN5, SERF1A, SERINC3, SERTM1, SHBG, SHC2, SLC16A11, SLC16A13, SLC22A16, SLC22A8, SLC26A6, SLC2A13, SLC2A5, SLC2A9, SLC44A4, SLC5A2, SMAD2, SNAPC3, SOX7, SPATA45,
SPOCD1, SPP1, SREK1IP1, SSTR1, STARD13, SUPT20HL1, SYN3, SYNE1, SYT4, SYTL5, TCEANC, TCL1A, TFCP2L1, THAP10, THEMIS, THEMIS2, TLL1, TLR3, TMEFF2, TMEM150B, TMEM196, TMEM204, TMEM229B, TMIE, TMIGD2,
TPRKB, TRAF1, TRMT2B, TSC22D3, TTC12, TTC39B, TYK2, TYRP1, UAP1L1, UNC13D, UPP2, USH2A, UTS2B, VEGFD, WFDC1, ZC3H12A, ZNF541, ZNF570, ZNF575, ZNF70, ZNF81, ZNF823
